# SIRPG

Organism: Homo sapiens
Source: Enrichr library LINCS L1000 CRISPR KO Consensus Sigs
Set type: genes differentially expressed after knockdown, knockout, mutation or overexpression of the named gene
Resource: https://maayanlab.cloud/sigcom-lincs/#/Download

Up-regulated or higher (245):
CLEC2B, IRS1, MYO1B, MAFB, KCTD12, SGK1, RARRES1, PDZK1IP1, S100A2, PTGS1, ADGRG6, SERPINB3, CFB, PLOD2, GJB3, KLK5, SPRR1B, ANGPTL4, CLCA2, TBC1D9, CLDN1, PALLD, GAS1, KLK8, KANK1,
KYNU, SLPI, OSMR, SFN, C3, TRANK1, FAM111A, TP63, PLS3, EHD2, SERPINB2, HERC5, B3GNT2, HERC6, CFH, LTBP3, CA2, SPRR1A, MX1, PHLDA2, SCML1, CFI, TFPI2, IFI6, HNRNPL,
RHOD, EXOSC4, NCK1, ELK3, TNFAIP2, CHEK2, STK39, TRAM1, PPP1R3C, ARHGAP29, S100A9, MFSD1, SCPEP1, NID2, F2RL1, SLC6A14, KCNJ15, OAS3, IFI27, PLBD1, PROM1, LCN2, MEIS2, KLK10, SPRR2B,
SVEP1, KLK7, CXCL14, CYP1B1, ALDH1A1, G0S2, BICC1, SERPINB7, PARP12, PLK2, NRP1, IFIT3, PITX1, DEFB1, IPO13, TFPI, WDR45B, MICB, MMP9, CSTA, S100A8, TSPAN13, CDCP1, HK2, ADCY9,
ACAT2, KRT6B, SLC31A2, CTSD, FGFBP1, IFI44, PTPN13, FRMD4B, EIF5A, IFIT1, CDH3, TUBA4A, ECM1, KRT6A, SAMD9, CLINT1, TUFT1, ADM, PERP, MXRA5, CYBA, LST1, DDX60, PSCA, NDUFB1,
KLK11, OPHN1, KLF2, FOXC1, LY6E, LYN, GAPDH, RPS27L, COL17A1, CEACAM6, PI3, KRT5, ACKR3, RND3, PDGFC, RALB, EIF2S3, PRKAR2B, IL1R1, ISG15, SERPING1, VTCN1, TMBIM1, PYCARD, HMGN3,
HTRA1, KRT23, CXCL1, GSTM3, ANXA10, MMD, OSBPL3, KRT14, PLAAT4, IL1RN, TGFB1, GPRC5A, CITED2, KRT13, GADD45A, PLXNC1, KRT16, CASP2, SERPINB5, XAF1, CD74, PKP1, MX2, ANXA1, TNFSF13,
TCN1, OASL, PLAU, HSPA1A, VNN1, PLIN1, BST2, CASP10, GPX3, CAV1, JUP, AQP5, CLTB, SERPINB1, IVL, TRIM16, AHNAK, LIMA1, KRT15, CALML3, CAPN1, IFI16, TRPM4, TACSTD2, ALDH1A3,
TGM1, PTS, COXFA4L2, RSAD2, CXCL8, DSG3, CDA, CHST15, DDX21, OAS2, STX3, TMT1A, TGFA, RUNX1, CRYBG1, TNFSF10, RHCG, SPRR3, FOXD1, EPHA2, TRIM29, TMEM45A, ADIPOQ, TMEM243, UGCG,
MAOA, CTSV, THBS2, CAV2, PLAAT3, APOL1, KRT17, SYNGR3, ADIRF, MPZL2, IFIT5, PRRG1, PPL, NT5E, S100A7, LYZ, UBA6, CA12, PPP1R1A, TWIST1

Down-regulated or lower (247):
ACAA2 OXTR ACTC1 FAM171A1 IL17RB POSTN FGFR1 DDX3Y KCNN2 ZG16 PEA15 VASH2 GPA33 NUCKS1 PRKCB MRPS14 TYRP1 SPON1 EDNRB EGR3 APOBEC3B GPM6A GSTT1 ZSCAN16 HMGB3
EDIL3 CD52 COL1A2 SNAP25 NTRK2 KRT81 MLPH SMAD1 SLC26A3 CDH17 MAOB CACNA2D2 PRUNE2 IRS2 SCGB1D2 SAMSN1 PBX1 PON2 AQP4 RUBCNL ADGRG2 ALDH1A2 WT1 CLCA1 PCCA
AGR2 CHGB UBL3 GPR183 CXCL13 MPPED2 FOXG1 PCM1 GNAS PLP1 SFTPC MYH3 TRPA1 PODXL COG2 CTNNA2 IL7R MICAL2 P2RY14 NPTX2 ACTA1 GIMAP6 PKIA DDOST ADGRL3
TUBB2A DEFA5 PADI2 AR HPGD RGS1 EIF1AY L1TD1 PCK2 JCHAIN APOC3 CPA3 CD8A CACNB2 DEFA6 ACOX2 FGF13 SRD5A1 RPS4Y1 DDHD2 USP7 LMO3 POLG2 DLK1 LCK
DEXI IFT70A CYFIP2 PLP2 TOX3 COL4A3 GRIA2 A2M PACSIN2 ASCL1 SH3BGR TEAD4 SERPINI1 TMEM254 SLC38A1 SCG5 GFAP MYB NTS FXYD6 STON1 ASNS GPM6B KRT20 SOSTDC1
DUSP2 ATP8A1 PUF60 CCL4 PCP4 AKT3 PRKCA SOX11 CTH EIF4EBP1 LDLRAD4 SERPINB9 IPCEF1 LGR5 SPOCK2 HMGCS2 CKB DHRS11 NR3C2 DNAJC12 TOX LTBP1 RAP2A PEX5 SORL1
SFTPA2 RGS10 FAR2 TLR7 COL4A6 SIDT1 IL33R COL2A1 DDIT4 ADCY2 CD2 AKR1C3 STK38L DNMT3A CCNB1 PRTN3 ITM2A ARL4A UGT2B17 PSAT1 FGF9 SLC7A11 ZDHHC6 INSM1 LPXN
ZBTB38 CD69 CDC20 CLDN8 HPCAL1 PCSK1 NDRG4 DIXDC1 SLC22A4 TIMM17B NES ANOS1 FABP1 PITPNC1 NR2F1 ACSL5 LEFTY1 EPHX2 MAGED1 CADPS2 CLGN SPAG16 PLCB4 CARTPT SI
TFF3 SEMA4C PLA2G4C FCMR DACH1 FABP7 AMPH PDE4D EPHB2 CD200 CCR7 TM6SF1 ADA2 ITK CHAC1 TRAT1 GGH PTPRN2 EIF4E CLDN3 NDUFS2 KDM5D ANK2 PID1 MUC2
AGT EGR2 AKR7A2 ODC1 CYC1 TFF1 S100P SPINK4 LRRN3 NEBL TRIM36 NELL2 ECI2 TARP MAP7 CHI3L1 GPC3 SIRT3 CACNA1D TUBB2B TGFBI TMEM158
